Organism: Mus musculus
Source: Enrichr library RNAseq Automatic GEO Signatures Mouse
Set type: genes differentially expressed between conditions of a GEO RNA-seq study

Up-regulated or higher (250):
Abca1, Acp2, Acsl4, Actr2, Actr3, Acvrl1, Adora2b, Adora3, Anp32a, Antxr2, Anxa3, Ap3s1, Apobr, Arf2, Arhgap30, Arhgef3, Arid3a, Arpc5, AW549877, B4galt5, Bdp1, Birc3, Bst1, C4b, Calm1,
Camkk2, Capza1, Capza2, Cbl, Ccl3, Cd300lf, Cd33, Cd47, Cdc42, Cdk17, Cert1, Cflar, Cldn1, Clec5a, Clip1, Coxfa4l3, Cstdc4, Ctsc, Cxcl2, Cyfip1, Cyth4, Dennd11, Dgat2, Dock11, Dock5,
Dstn, Eif4g2, Ereg, Ero1a, Fam111a, Fam167a, Fas, Fbxl14, Fbxl5, Fgr, Filip1l, Fndc3a, Fpr1, G0s2, Gas7, Gcnt2, Gfpt1, Ggh, Ggta1, Gimap9, Glipr2, GM14548, Gm5931, Gnai3, Gpcpd1,
Gpr141, Gpr84, H2-Q6, Hck, Hjurp, Hmgcs1, Cpd, Hp, Hsd11b1, I830077J02Rik, Ibtk, Ifi27l2a, Ifnar2, Ifngr2, Igsf6, Ikzf1, Il10, Il12a, Il13ra1, Il16, Il1b, Il1rap, Il36a, Irak3, Itga5,
Itgb1, Itpkb, Itpripl2, Jak2, Kbtbd7, Kif1c, Kit, Klf7, Klra2, Kmt5a, Krcc1, Lacc1, Lcn2, Lcp2, Lilra6, Lnpep, Lpcat2, Lrch1, Lrrk2, Lsm14a, Lyn, Lysmd3, Map3k8, Mapk8, Marco,
Mcemp1, Mef2a, Mier1, Milr1, Mindy2, Mmp8, Msmo1, Mtmr6, Myl12b, Nap1l4, Nedd9, Nfe2, Nos2, Nras, Oga, Ogfrl1, Olr1, Pepd, Pfkfb3, Pglyrp1, Pik3r5, Pilra, Pim2, Pira1, Pira2,
Pirb, Plagl2, Plaur, Plek, Plekhg2, Pou2f2, Ppp1cb, Prg4, Prkaa1, Prkd3, Psd4, Ptbp3, Ptpn6, Ptprc, Ptpre, Pvr, Rab6a, Rac2, Rap1a, Rap1b, Rap1gap2, Rap2c, Raph1, Rbl2, Rdh11,
Rdh12, Rest, Retnlg, Rhoq, Ripor2, Rnd1, Rnf144a, S100a6, S100a8, S100a9, Saa3, Samsn1, Sem1, Sla, Septin7, Serinc3, Sgms2, Spp1, Sh3bgrl, Shoc2, Siglece, Slc12a6, Slc16a6, Gda, Slc25a24,
Slc27a4, Slc31a1, Slc43a3, Slc44a1, Slc71a2, Slfn1, Smim15, Snai1, Snx18, Socs3, Sod2, St3gal4, St3gal6, Stag2, Steap4, Stfa2l1, Stk38, Stom, Stx7, Svil, Tank, Tasl2, Tbc1d2b, Tbc1d8, Tcea1,
Tgfbr1, Themis2, Timp2, Tirap, Tmsb4x, Tnf, Tnfaip8, Tpd52, Trappc8, Trim30b, Trim30d, Tsc22d4, Txlnb, Upp1, Usp32, Vps35, Vps4b, Washc5, Wfdc21, Xiap, Zbtb35, Zdhhc6, Zfp281, Zfp36l1, Zfp984

Down-regulated or lower (250):
Abhd4, Acp5, Adnp2, ADSS, AI314180, Alas1, Aldh2, Aldoa, Ampd3, Anxa11, Apoe, Por, Arrdc4, Asap1, Atf3, Atg2a, Bach1, Bax, Bcl2a1d, Bcl9, Blvrb, C5ar1, Cbx4, Ccl24, Ccl5,
Ccl7, Ccrl2, Cd63, Cd74, Cdkn1a, Cebpb, Chd4, Chpf2, Chrm3, Cipc, Clec7a, Clic4, Cmtm7, Colgalt1, Creg1, Csf1, Csf2, Csrnp1, Ctdp1, Cxcr4, Cyb5a, Cyp4f18, Cyp4v3, D16Ertd472e, Dck,
Dedd2, Dennd5a, Dnajb2, Dnajb4, Dop1b, Dusp2, Dusp5, Edn1, Eef2, Egr2, Ehd1, Eif5a, Epb41, Erdr1x, Ergic1, Erf, Eya3, Ezr, Fam110a, Fau, Fermt3, Ftl1, Gabarapl1, Gadd45g, Gbp2,
Gbp5, Gca, Gclc, Gclm, Gdf15, Gm12896, GM15662, Gm5526, Gm7008, Gng4, Gpsm1, Grip2, Gss, Gstm1, Gtf2b, H2-Aa, H2-Ab1, H2-D1, H2-Eb1, H2-K1, H2-K2, H2-Q4, H2-T10, H2-T11-ps, H2-T22,
H2-T23, Has1, Hdac4, Helz2, Hexim1, Hk3, Hmox1, Hsp90ab1, Htatip2, Hvcn1, Ier5, Igsf8, Il12b, Il18bp, Il6, Impact, Irf1, Isg15, Itgax, Junb, Jund, Kdm6b, Keap1, Klf10, Lif,
Lipa, Lrp8, Lypd6b, Maff, Mafg, Map1s, Mid1, Mknk2, Mocos, Psap, Myh9, Mylip, Naga, Nfkbia, Nfkbid, Niban3, Ninj1, Nisch, Nlrc5, Nphs1, Nploc4, Oasl1, Oaz1, Odc1, Osgin1,
Patz1, Pde4d, Pdlim7, Pgd, Pgrmc1, Phldb1, Pkm, Pla2g15, Plau, Plk2, Plk3, Plxna1, Pnpla7, Ppfibp2, Prdx1, Procr, Psma5, Psmb10, Psmb3, Psmb4, Psmb8, Ptgr1, Ptpn1, Rasgef1b, Rbm38,
Rcsd1, Rgcc, Rhob, Zfp36, Rnf213, Rpl12, Rpl27, Rpl28, Rpl8, Rplp2, Rps28, Rps6ka1, Rps6kc1, Rsad2, Rxra, Safb2, Sde2, Sephs2, Slc15a3, Slc38a1, Slc39a4, Slc3a2, Slc43a2, Slc48a1, Slc6a6,
Slc9a1, Slpi, Smox, Snx20, Sod1, Sqstm1, Srxn1, Stat5a, Tacc2, Taldo1, Tap1, Tap2, Tapbp, Tapt1, Tbcel, Tcp11l2, Tent5c, Tfeb, Tgfb1, Tinagl1, Tkt, Tmem132a, Tmem140, Tnfsf14, Tns3,
Top3a, Trafd1, Trim9, Tuba1c, Tubb2a, Tubb6, Txnrd1, Ubb, Ubc, Uba52, Ubxn8, Ugt1a7c, Ulk1, Vat1, Vcp, Vegfa, Vps37b, Wdr81, Zfp516, Zfp526, Zfp703, Zfp746, Zscan21, Zswim4, Zwint

Set: Posttranscriptional Neutrophil Compromises Antimicrobial GSE77801 1
Study: GSE77801
